# venetoclax_SW 1271

Organism: Homo sapiens
Source: Harmonizome dataset Tahoe Therapeutics Tahoe 100M Perturbation Atlas
Set type: drug perturbation
Association: gene-drug perturbation associations by differential expression of gene following drug perturbation
Measurement: gene expression by RNA-seq

venetoclax perturbation in SW 1271 cell line (Tahoe Therapeutics)

Increased expression (100):
HSP90AA1, HSP90B1, ZSWIM6, ZC3HAV1, HIVEP2, CRIM1, TRIO, ANXA2, LDHA, IFIT2, SAMD4A, HSP90AB1, INTS6, IFIT3, PALM2AKAP2, CXCL8, PLOD2, SVIL, MBNL2, SQSTM1, IGF2BP2, ABL2, ANXA1, SMAD3, SPTAN1,
FNDC3B, RORA, APLP2, SOD2, ERO1A, ABTB2, BIRC3, DST, RIGI, ENO1, KTN1, NR4A3, MYOF, ATP2B1, MAP4K4, B2M, PRKCA, MACF1, IFIH1, TXNIP, OASL, EXT1, OXSR1, NCEH1, ARHGAP5,
MBNL1, ELOF1, DDX60, EGFR, SPAG9, PARP14, ATP1B3, CALM2, MAP3K2, NEDD4L, MAP3K20, SIK3, SPTBN1, DYNC2H1, GBE1, SYNE2, PPP1R15A, RSAD2, HDAC9, SET, KIF5B, DDX5, P4HA1, NSD1, ANO6,
ISG15, UACA, BPTF, HILPDA, BICD1, PMAIP1, ASPH, CANX, TXNRD1, PRSS23, TBL1XR1, FMNL2, TNFAIP3, SAMD9, TPI1, TPT1, ARIH1, JMJD1C, BZW1, WWOX, ARID5B, NFAT5, IMMP2L, UBC, LPP

Decreased expression (100):
- PKM (pyruvate kinase M1/2)
- TAS2R14 (taste 2 receptor member 14)
- SEMA4B (semaphorin 4B)
- DDX17 (DEAD-box helicase 17)
- CBFA2T2 (CBFA2/RUNX1 partner transcriptional co-repressor 2)
- IGF2 (insulin like growth factor 2)
- UBE2K (ubiquitin conjugating enzyme E2 K)
- PNISR (PNN interacting serine and arginine rich protein)
- DNER (delta/notch like EGF repeat containing)
- TM4SF1 (transmembrane 4 L six family member 1)
- MIS18BP1 (MIS18 binding protein 1)
- MCTP1 (multiple C2 and transmembrane domain containing 1)
- TRPC4AP (transient receptor potential cation channel subfamily C member 4 associated protein)
- ZMYND8 (zinc finger MYND-type containing 8)
- RBM39 (RNA binding motif protein 39)
- PABPC1 (poly(A) binding protein cytoplasmic 1)
- NKTR (natural killer cell triggering receptor)
- TAF1D (TATA-box binding protein associated factor, RNA polymerase I subunit D)
- POLR2A (RNA polymerase II subunit A)
- HMGA1 (high mobility group AT-hook 1)
- DIAPH3 (diaphanous related formin 3)
- THSD4 (thrombospondin type 1 domain containing 4)
- BAZ2A (bromodomain adjacent to zinc finger domain 2A)
- CNOT2 (CCR4-NOT transcription complex subunit 2)
- ZNF292 (zinc finger protein 292)
- CDKAL1 (CDKAL1 threonylcarbamoyladenosine tRNA methylthiotransferase)
- PYGL (glycogen phosphorylase L)
- GAPDH (glyceraldehyde-3-phosphate dehydrogenase)
- AHNAK (AHNAK nucleoprotein)
- FAM3C (FAM3 metabolism regulating signaling molecule C)
- NALCN (sodium leak channel, non-selective)
- BRD4 (bromodomain containing 4)
- FTH1 (ferritin heavy chain 1)
- TPM4 (tropomyosin 4)
- SMC4 (structural maintenance of chromosomes 4)
- BIRC6 (baculoviral IAP repeat containing 6)
- SREK1 (splicing regulatory glutamic acid and lysine rich protein 1)
- DERA (deoxyribose-phosphate aldolase)
- NLRP1 (NLR family pyrin domain containing 1)
- LRCH3 (leucine rich repeats and calponin homology domain containing 3)
- TIMP2 (TIMP metallopeptidase inhibitor 2)
- RIN2 (Ras and Rab interactor 2)
- CDK5RAP1 (CDK5RAP1 mitochondrial tRNA methylthiotransferase)
- TPR (translocated promoter region, nuclear basket protein)
- RABGAP1 (RAB GTPase activating protein 1)
- RTN4 (reticulon 4)
- MNAT1 (MNAT1 component of CDK activating kinase)
- PSMD5 (proteasome 26S subunit, non-ATPase 5)
- BASP1 (brain abundant membrane attached signal protein 1)
- CDC42SE2 (CDC42 small effector 2)
- RAB6A (RAB6A, member RAS oncogene family)
- PRKCE (protein kinase C epsilon)
- NUP214 (nucleoporin 214)
- PTPN12 (protein tyrosine phosphatase non-receptor type 12)
- NT5E (5'-nucleotidase ecto)
- VIM (vimentin)
- LAMA5 (laminin subunit alpha 5)
- SPRY4 (sprouty RTK signaling antagonist 4)
- CUL5 (cullin 5)
- CBL (Cbl proto-oncogene)
- PRRC2B (proline rich coiled-coil 2B)
- SAFB2 (scaffold attachment factor B2)
- ANKHD1 (ankyrin repeat and KH domain containing 1)
- AKAP10 (A-kinase anchoring protein 10)
- USP3 (ubiquitin specific peptidase 3)
- MED17 (mediator complex subunit 17)
- MSN (moesin)
- LOC112694756 (uncharaterized LOC112694756)
- NT5C2 (5'-nucleotidase, cytosolic II)
- HM13 (histocompatibility minor 13)
- PIK3CB (phosphatidylinositol-4,5-bisphosphate 3-kinase catalytic subunit beta)
- PITPNC1 (phosphatidylinositol transfer protein cytoplasmic 1)
- AUH (AU RNA binding methylglutaconyl-CoA hydratase)
- COG5 (component of oligomeric golgi complex 5)
- PCBP2 (poly(rC) binding protein 2)
- ARF4 (ARF GTPase 4)
- ST3GAL3 (ST3 beta-galactoside alpha-2,3-sialyltransferase 3)
- PTBP2 (polypyrimidine tract binding protein 2)
- TPST1 (tyrosylprotein sulfotransferase 1)
- AFF4 (ALF transcription elongation factor 4)
- BRD8 (bromodomain containing 8)
- RREB1 (ras responsive element binding protein 1)
- WASHC4 (WASH complex subunit 4)
- AVL9 (AVL9 cell migration associated)
- ATF7IP (activating transcription factor 7 interacting protein)
- OGT (O-linked N-acetylglucosamine (GlcNAc) transferase)
- HIPK3 (homeodomain interacting protein kinase 3)
- PFN1 (profilin 1)
- SMAP1 (small ArfGAP 1)
- BSG (basigin (Ok blood group))
- UBR4 (ubiquitin protein ligase E3 component n-recognin 4)
- MAML3 (mastermind like transcriptional coactivator 3)
- APOLD1 (apolipoprotein L domain containing 1)
- EPAS1 (endothelial PAS domain protein 1)
- FAM222B (family with sequence similarity 222 member B)
- ZBTB35 (zinc finger and BTB domain containing 35)
- GAS2L3 (growth arrest specific 2 like 3)
- RERE (arginine-glutamic acid dipeptide repeats)
- NAA35 (N-alpha-acetyltransferase 35, NatC auxiliary subunit)
- ITGB4 (integrin subunit beta 4)
